# PRKACG

Organism: Homo sapiens
Source: Harmonizome dataset CM4AI KOLF21J CRISPRi Gene Perturbation Atlas
Set type: gene perturbation
Association: gene-gene perturbation associations by differential expression of gene A following perturbation of gene B
Measurement: gene expression by RNA-seq

protein kinase, cAMP-dependent, catalytic, gamma. Cyclic AMP-dependent protein kinase (PKA) consists of two catalytic subunits and a regulatory subunit dimer. This gene encodes the gamma form of its catalytic subunit. The gene is intronless and is thought to be a retrotransposon derived from the gene for the alpha form of the PKA catalytic subunit. [provided by RefSeq, Jul 2008] (NCBI Entrez Gene Database, 5568)

Increased expression (260):
PADI4, TUBA3E, DUXB, XAF1, SLC46A3, BSND, PLIN1, SLC16A11, TRIM10, UGT1A9, PRSS41, OR5K3, CASP4, PDZD9, TRH, MS4A4E, WDR38, PCDHA7, CAPN14, PLCXD3, PLVAP, SRL, TPBGL, HLX, LAPTM5,
CD5, LILRA4, PDE6C, PAICS, CCDC62, ZNF808, FAM229A, OCSTAMP, F2, MEIKIN, SETSIP, MUC21, NCCRP1, KRT72, OXT, B3GNT9, DIO3, SULT6B1, KCNE1, SPNS2, TMEM72, RPLP2, SIGLEC9, GDNF, XCL1,
LYNX1, SLC39A4, BRINP3, RAPSN, PRAMEF20, DRP2, GNAT3, C9orf152, MRC1, SPMAP1, H2BC1, NECTIN4, DDC, BGN, CXCL13, DUSP9, STX11, SPRR2F, FIMP1, SLC2A5, SLC2A7, MUSTN1, CCDC9B, RACK1, CCN3,
NHSL3, SPMIP10, EPCIP, CIMIP7, FAM240C, MAP2K5-DT, NOTCH2NLB, LOC124902436, H2BC12L, H1-8, TMEM271, EPOP, COL3A1, ASB4, BDKRB2, CDK5R2, PRR4, CCK, APOBEC1, ZAN, BHLHA9, C1orf162, NPIPB9, SLPI, UGT2A3,
CLIP4, MAL, TACR2, BARX2, PPM1B, GC, LY6K, IMPG1, CLEC6A, PRDM6, SOAT2, METTL1, ASIC4, GDF7, GDF9, PNPLA1, FGFBP1, PANX3, VCX, MBOAT4, GSTT2B, BTNL8, HHATL, ADAM7, TDRD10,
HUS1B, PSKH2, MAB21L2, ENTPD8, MS4A7, DHH, RAD51AP2, CST1, TP53AIP1, PCDHGB4, A3GALT2, CCDC154, GFI1B, CTF1, ARHGAP20, RFPL1, ERICH6, SLC13A1, DNAH10, COL17A1, TIPE2, FBXO40, FLRT3, UFSP1, EFCAB12,
TYR, TSPAN19, FAIM2, ERVV-1, TM4SF19, TUNAR, RIIAD1, OR52N5, CLEC4A, LHX2, EGR3, HK3, PRR35, MESP2, AICDA, ITGB2, RBM20, ANKRD55, MORN5, EPOR, GSTA2, RAD9B, MORC1, TMEM45B, KCNK15,
DNAH8, POTEI, CDCP2, USP17L2, DCAF13, TMEM88, NFE2, ZNF534, INVS, CIB4, CLCNKA, TGM3, SLC51B, ASAH2, TMEM86B, FGF10, MMP10, DSPP, AMER2, ETV2, ACY3, NR4A3, NPB, ETV7, TOPAZ1,
KRT17, RNASE9, PRPS1, SLC5A3, MAPK11, GDPD1, GRM6, PMP2, IL12A, RGS8, SLC39A9, TRMT6, SCML1, CCNI2, DCAF4L1, REEP6, ARHGEF38, SEMG1, RPAP3, SIRT4, RIN1, TAF9, DLL1, COL6A2, AP1S1,
LRRC49, FAM234A, TTC13, ANP32A, COX4I1, RPS23, ANKRD6, TPI1, MCTP1, JADE1, CENPF, ZNF597, TYK2, PRKAA2, SLC25A3, EIF2B1, RND3, SLC35G1, PPP2R2D, HDDC3, PRNP, SNRPD1, PHACTR1, LRFN1, PRRT2,
EFNA1, PSENEN, ANKRA2, NECAB1, GIPC1, MAP1LC3B2, FBXL16, KLHL42, YTHDC1, TPM2

Decreased expression (104):
- CCDC68 (coiled-coil domain containing 68)
- GRM2 (glutamate metabotropic receptor 2)
- MTMR1 (myotubularin related protein 1)
- TMEM184A (transmembrane protein 184A)
- PRKCH (protein kinase C eta)
- FAH (fumarylacetoacetate hydrolase)
- LENG9 (leukocyte receptor cluster member 9)
- MMADHC (metabolism of cobalamin associated D)
- KCND3 (potassium voltage-gated channel subfamily D member 3)
- ANG (angiogenin)
- SETD1B (SET domain containing 1B, histone lysine methyltransferase)
- DNAH5 (dynein axonemal heavy chain 5)
- MST1R (macrophage stimulating 1 receptor)
- SAP25 (Sin3A associated protein 25)
- ST8SIA4 (ST8 alpha-N-acetyl-neuraminide alpha-2,8-sialyltransferase 4)
- PCDHGA11 (protocadherin gamma subfamily A, 11)
- RALGAPA2 (Ral GTPase activating protein catalytic subunit alpha 2)
- CRYL1 (crystallin lambda 1)
- DNASE2 (deoxyribonuclease 2, lysosomal)
- NXPH3 (neurexophilin 3)
- FBXO22 (F-box protein 22)
- FAM153A (family with sequence similarity 153 member A)
- DDX49 (DEAD-box helicase 49)
- PGBD4 (piggyBac transposable element derived 4)
- ELAVL3 (ELAV like RNA binding protein 3)
- BDNF (brain derived neurotrophic factor)
- HES4 (hes family bHLH transcription factor 4)
- ERVFRD-1 (endogenous retrovirus group FRD member 1, envelope)
- ARHGAP9 (Rho GTPase activating protein 9)
- KY (kyphoscoliosis peptidase)
- FSTL5 (follistatin like 5)
- POTEF (POTE ankyrin domain family member F)
- FSCN3 (fascin actin-bundling protein 3)
- JSRP1 (junctional sarcoplasmic reticulum protein 1)
- KIF21A (kinesin family member 21A)
- TMEM61 (transmembrane protein 61)
- TENT5D (terminal nucleotidyltransferase 5D)
- NAT1 (N-acetyltransferase 1)
- P2RY13 (purinergic receptor P2Y13)
- CALR3 (calreticulin 3)
- MKNK1 (MAPK interacting serine/threonine kinase 1)
- NUP62 (nucleoporin 62)
- H4C11 (H4 clustered histone 11)
- KCNA1 (potassium voltage-gated channel subfamily A member 1)
- RPAP2 (RNA polymerase II associated protein 2)
- OTOA (otoancorin)
- ITLN2 (intelectin 2)
- PRORP (protein only RNase P catalytic subunit)
- TBK1 (TANK binding kinase 1)
- LARGE2 (LARGE xylosyl- and glucuronyltransferase 2)
- ANKRD61 (ankyrin repeat domain 61)
- FNDC5 (fibronectin type III domain containing 5)
- FNDC11 (fibronectin type III domain containing 11)
- RFC3 (replication factor C subunit 3)
- ZNF608 (zinc finger protein 608)
- FBXL14 (F-box and leucine rich repeat protein 14)
- PEX11G (peroxisomal biogenesis factor 11 gamma)
- ISG20 (interferon stimulated exonuclease gene 20)
- RGMA (repulsive guidance molecule BMP co-receptor a)
- MLLT1 (MLLT1 super elongation complex subunit)
- RDH11 (retinol dehydrogenase 11)
- MMP25 (matrix metallopeptidase 25)
- CCDC24 (coiled-coil domain containing 24)
- CCDC138 (coiled-coil domain containing 138)
- TFPI2 (tissue factor pathway inhibitor 2)
- ATP6V1G2 (ATPase H+ transporting V1 subunit G2)
- KIAA0319 (KIAA0319)
- ESYT3 (extended synaptotagmin 3)
- DENND6B (DENN domain containing 6B)
- ALOX12B (arachidonate 12-lipoxygenase, 12R type)
- HSD17B11 (hydroxysteroid 17-beta dehydrogenase 11)
- ATP7A (ATPase copper transporting alpha)
- SLC25A23 (solute carrier family 25 member 23)
- RAB40C (RAB40C, member RAS oncogene family)
- TMT1A (thiol methyltransferase 1A)
- GALNT12 (polypeptide N-acetylgalactosaminyltransferase 12)
- ARHGAP39 (Rho GTPase activating protein 39)
- UPK2 (uroplakin 2)
- TTC4 (tetratricopeptide repeat domain 4)
- EFS (embryonal Fyn-associated substrate)
- TFCP2 (transcription factor CP2)
- MCOLN3 (mucolipin TRP cation channel 3)
- NRSN2 (neurensin 2)
- THAP11 (THAP domain containing 11)
- C1RL (complement C1r subcomponent like)
- FAM110B (family with sequence similarity 110 member B)
- KLHL27 (kelch like family member 27)
- ACADSB (acyl-CoA dehydrogenase short/branched chain)
- MDN1 (midasin AAA ATPase 1)
- XYLT1 (xylosyltransferase 1)
- PPP1R36 (protein phosphatase 1 regulatory subunit 36)
- NHEJ1 (non-homologous end joining factor 1)
- NADK2 (NAD kinase 2, mitochondrial)
- ZNF8 (zinc finger protein 8)
- NRBP1 (nuclear receptor binding protein 1)
- NANOS1 (nanos C2HC-type zinc finger 1)
- PAPSS1 (3'-phosphoadenosine 5'-phosphosulfate synthase 1)
- ZNF483 (zinc finger protein 483)
- FRY (FRY microtubule binding protein)
- NUDT14 (nudix hydrolase 14)
- UBE2Q1 (ubiquitin conjugating enzyme E2 Q1)
- TMEM44 (transmembrane protein 44)
- ZNF93 (zinc finger protein 93)
- EYA3 (EYA transcriptional coactivator and phosphatase 3)
